Organism: Homo sapiens
Source: Harmonizome dataset Tahoe Therapeutics Tahoe 100M Perturbation Atlas
Set type: drug perturbation
Association: gene-drug perturbation associations by differential expression of gene following drug perturbation
Measurement: gene expression by RNA-seq

Increased expression (100):
- MDM2 (MDM2 proto-oncogene)
- POLR2A (RNA polymerase II subunit A)
- CRIM1 (cysteine rich transmembrane BMP regulator 1)
- RPS6 (ribosomal protein S6)
- FTH1 (ferritin heavy chain 1)
- FOSB (FosB proto-oncogene, AP-1 transcription factor subunit)
- PABPC1 (poly(A) binding protein cytoplasmic 1)
- EEF1A1 (eukaryotic translation elongation factor 1 alpha 1)
- BCL2L1 (BCL2 like 1)
- REV3L (REV3 like, DNA directed polymerase zeta catalytic subunit)
- RPS2 (ribosomal protein S2)
- ASCC3 (activating signal cointegrator 1 complex subunit 3)
- EGR1 (early growth response 1)
- PCBP2 (poly(rC) binding protein 2)
- ASTN2 (astrotactin 2)
- ARIH1 (ariadne RBR E3 ubiquitin protein ligase 1)
- PPP1R15A (protein phosphatase 1 regulatory subunit 15A)
- AXL (AXL receptor tyrosine kinase)
- ATP2B1 (ATPase plasma membrane Ca2+ transporting 1)
- ZSWIM6 (zinc finger SWIM-type containing 6)
- CASK (calcium/calmodulin dependent serine protein kinase)
- PPM1D (protein phosphatase, Mg2+/Mn2+ dependent 1D)
- LAMA5 (laminin subunit alpha 5)
- MSN (moesin)
- RPL4 (ribosomal protein L4)
- ZFP36 (ZFP36 zinc finger CCCH-type)
- TNFAIP3 (TNF alpha induced protein 3)
- SMOC1 (SPARC related modular calcium binding 1)
- MAP1LC3B (microtubule associated protein 1 light chain 3 beta)
- RTN4 (reticulon 4)
- KDM6A (lysine demethylase 6A)
- STOM (stomatin)
- ATF3 (activating transcription factor 3)
- RND3 (Rho family GTPase 3)
- NPHS1 (NPHS1 adhesion molecule, nephrin)
- CHD4 (chromodomain helicase DNA binding protein 4)
- EEF1G (eukaryotic translation elongation factor 1 gamma)
- WWC1 (WW and C2 domain containing 1)
- GPHN (gephyrin)
- PTEN (phosphatase and tensin homolog)
- NR3C1 (nuclear receptor subfamily 3 group C member 1)
- SOX9 (SRY-box transcription factor 9)
- CSNK1G1 (casein kinase 1 gamma 1)
- SERPINE2 (serpin family E member 2)
- SLC7A5 (solute carrier family 7 member 5)
- KLHL29 (kelch like family member 29)
- MED29 (mediator complex subunit 29)
- SIK3 (SIK family kinase 3)
- EPHA4 (EPH receptor A4)
- TPM3 (tropomyosin 3)
- SOX4 (SRY-box transcription factor 4)
- APLP2 (amyloid beta precursor like protein 2)
- TSC22D2 (TSC22 domain family member 2)
- HEXIM1 (HEXIM P-TEFb complex subunit 1)
- DHFR (dihydrofolate reductase)
- UBTF (upstream binding transcription factor)
- SULF2 (sulfatase 2)
- ALDH3A1 (aldehyde dehydrogenase 3 family member A1)
- KDM6B (lysine demethylase 6B)
- SAMD4A (sterile alpha motif domain containing 4A)
- TLN1 (talin 1)
- ARHGAP42 (Rho GTPase activating protein 42)
- IGF1R (insulin like growth factor 1 receptor)
- TOB2 (transducer of ERBB2, 2)
- HIVEP2 (HIVEP zinc finger 2)
- ATP2A2 (ATPase sarcoplasmic/endoplasmic reticulum Ca2+ transporting 2)
- IRF3 (interferon regulatory factor 3)
- FAT1 (FAT atypical cadherin 1)
- SRRM1 (serine and arginine repetitive matrix 1)
- NFE2L1 (NFE2 like bZIP transcription factor 1)
- LENG8 (leukocyte receptor cluster member 8)
- TAF3 (TATA-box binding protein associated factor 3)
- GSE1 (Gse1 coiled-coil protein)
- PAPPA (pappalysin 1)
- USP47 (ubiquitin specific peptidase 47)
- PNN (pinin, desmosome associated protein)
- SETD1B (SET domain containing 1B, histone lysine methyltransferase)
- RALGAPB (Ral GTPase activating protein non-catalytic subunit beta)
- VMP1 (vacuole membrane protein 1)
- VPS72 (vacuolar protein sorting 72 homolog)
- UBASH3B (ubiquitin associated and SH3 domain containing B)
- SERINC5 (serine incorporator 5)
- PEG10 (paternally expressed 10)
- NCOR2 (nuclear receptor corepressor 2)
- PGAM4 (phosphoglycerate mutase family member 4)
- PER1 (period circadian regulator 1)
- POU2F2 (POU class 2 homeobox 2)
- GIT1 (GIT ArfGAP 1)
- PER2 (period circadian regulator 2)
- GLS2 (glutaminase 2)
- RPL35 (ribosomal protein L35)
- TNRC18 (trinucleotide repeat containing 18)
- INHBB (inhibin subunit beta B)
- HNRNPC (heterogeneous nuclear ribonucleoprotein C)
- SLC43A2 (solute carrier family 43 member 2)
- TNFRSF10D (TNF receptor superfamily member 10d)
- RFX7 (regulatory factor X7)
- YBX3 (Y-box binding protein 3)
- IGFBP4 (insulin like growth factor binding protein 4)
- MAD1L1 (mitotic arrest deficient 1 like 1)

Decreased expression (100):
AKAP12, NDRG1, ACTG1, LDHA, ANXA2, VIM, SPTBN1, TMSB10, GAPDH, TPT1, STAT1, CA12, ITGB1, RNF213, SERPINE1, GRB10, THSD4, EIF1, PGK1, ATP1B1, IGFBP3, FTL, EFNA5, RPS19, SOD2,
STC1, PARP14, HSP90B1, RRBP1, PDE4D, RIGI, SQSTM1, EGFR, RAI14, S100A6, LOXL2, ARHGAP26, MAML3, MT2A, ERO1A, PLOD2, FLNB, PDE10A, MYO1E, TNS3, AHNAK2, RIN2, FAM107B, ZMYND8, ASPH,
OSMR, NCOA7, UBC, RPS24, GFPT1, SEMA4B, ENO1, ITGA2, VDAC1, BTG1, SERPINB1, FMNL2, RPLP1, NPAS2, PTMA, TXNRD1, KPNB1, MT1X, PITPNC1, RPL19, SMAD3, RPL12, KDM3A, EHBP1, IFIT3,
RPS27A, HSPA5, UACA, ANXA4, IFI6, BZW1, PYGL, B2M, AUTS2, ARHGAP5, KLF6, PTPRJ, AHNAK, SH3KBP1, GPC6, COPB1, SLC35F3, TPM4, CANX, CALU, SP100, KIRREL3, IMMP2L, KCTD9, AOPEP

Gene set: Idarubicin (hydrochloride)_A549
Idarubicin (hydrochloride) perturbation in A549 cell line (Tahoe Therapeutics)
